Organism: Rattus norvegicus
Source: Enrichr library DrugMatrix
Set type: genes differentially expressed in rat or human cells and tissues after a compound
Resource: https://ntp.niehs.nih.gov/drugmatrix/

Up-regulated or higher (292):
A2m Abcc2 Abhd2 Acox1 Adora3 Auh Akr1a1 Amacr Aox1 Ap3m1 Apcs Apoa2 Apoa5 Apoe Arhgap8 As3mt Asgr1 Aspg Atp5mc2 Atp5mf Atp6ap2 Azgp1 Bpnt1 Bri3 C13h1orf115
C1galt1c1 C2 C3 C4bpa C4bpb C9 Ca3 Carhsp1 Cavin3 Ccdc126 Cd302 Cdc50a Cdh17 Cdo1 Cdv3l1 Cept1 Ces1e CES5 Cfi Cfl1 Chmp5 Churc1 Cltc Clu Cnn3
Copa Cope Cox18 Cp Cpne8 Cpq Cr1l Creld2 Csrp1 Ctsc Ctsl Cxcl1 Cxxc5 Cyb5b Cyp3a9 Cyp51 Cyp7a1 Derl1 Dhtkd1 Dlc1 Dnajc3 Dpagt1 Dpyd Ebp Ece1
Eci3 Eef2 Emc3 Esd F10 F5 Fbp1 Fetub Fgb Fkbp11 Fkbp1a Fmo5 Fndc3a Fth1 Furin G3bp2 Gadd45a Gc Gdf15 Gdi2 Ggh Gmppa Gne Gsap Gtf2b
Hao2 Havcr1 Helz2 Hmgcs1 Hmox1 Hnrnpm Hp Hrg Hsd17b6 HSD3B Hspa5 Htra1 Icam1 Idi1 Il1rap Irak1 Irf2bpl Isca2 Isyna1 Itih3 Itih4 Ivns1abp Jak3 Jtb Kat2b
Kdelr1 Kdelr2 Klkb1 Lamp1 Lamp2 Lamtor2 Lcat Lcn2 Lrp11 Lrpprc Ltap1 Lurap1l Manf Maob Map2k5 Marchf6 Masp1 Mbl1 Msmo1 Mtarc2 Mtmr4 Mxd4 Myh9 Ndfip1 Ndufa5
Ndufb10 Nedd4 Nek7 Net1 Nherf1 Ninj1 Nipsnap3a Nlgn2 Nme2 Nqo1 Nrbp2 Oaf Orm1 Os9 Osbpl9 P4hb Pbld1 Pccb Pcolce Pdia3 Pdia4 Pdia5 Plekhb1 Plg Plpp5
Plrg1 Pnpla2 Popdc2 Ppm1b Ppp1cb Prdx1 Prelid1 Prkar2a Proc Prxl2b Psmb10 Psme1 Psme2 Rab11a Rab17 Rack1 Rapgef4 Rbis Rbp1 Rfc1 RGD1564906 RGD1565157 RGD1565889 Rida Rnd2
Rnls Rpl10 Rpl39 Rpl6 Rps15 Rps17 Rps20 Rpsa S100a9 Sc5d Scp2 Sdc2 Sdcbp Sdf2l1 Sdf4 Sec11c Sec23b Sec63 Selenof Selenoh Selenop Serp1 Serpina10 Serpina11 Serpina3n
Serping1 Sft2d2 Shfl Skap2 Slc10a1 Slc19a2 Slc26a8 Slc27a2 Slc38a2 Slc38a3 Slc46a1 Slco2b1 Slpi Smim14 Smpd1 Snrpel1 Sorbs1 Spcs3 Spp2 Srd5a1 Ssr2 Ssr4 Stac3 Stat2 Stat3
Sts Stt3b Stx5 Sub1 Sult1a1 SULT1C1 Sult2a1 Tcp1 Tgm2 Tgoln2 Tm4sf4 Tmed10 Tmed2 Tmed7 Tmed9 Tmem176a Tmem254 Tmem256 Tmem50a Tnf Tpt1 Trak1 Tram1 Trappc13 Tspan12
Ttn Ube2b Ube2l6 Ugdh Upb1 Urod Uso1 Usp18 Vegfa Vtn Wbp1l Wbp2 Wdr13 Wfdc2 Zfp260 Zfp36l1 Zfp598

Down-regulated or lower (308):
Clpx Sert1 Eln Sdhd Etfb Akr1c14 Puf60 Ethe1 Rps6 Mterf4 Serpina3c Tmem53 Psma4 RGD1563521 Fmo1 Mrpl21 Nrep Ibsp Clcn1 Adipor2 Grpel1 Gnmt Ldhal1 Nudt7 Gjb1
Ttc13 Cyp2c6 Pigr Stmn1 Adh1c Psmd3 Mrpl15 Acadm Mgat3 Ptgr1 Hspa8 Bkgd C1qa Eif2s2 Enpp1 Alad Atp1b1 Naxd Pts Nit1 Acsl1 Akr1d1 Ndufv2 Mrps7 Stmp1
Btf3 Acadvl Prodh2 Acadl Rcbtb2 Macrod1 Ndufa10l1 Mrps16 Pecr Gtf2h5 UGT1A6 Samm50 Atp5f1a Prodh1 Steap3 Cdc42 Adi1 Gk Depp1 Crot Plpp3 Acy1 Coa5 Grhpr Lman1
Arhgef19 Aldh3a2 Taldo1 Nap1l4 Mif Snw1 G6pc1 Pgcka1 Cyp2e1 Pebp1 Apoc1 Ephx2 Hoga1 RGD1309362 Abcb11 Pgrmc1 Cyp2c11 Cyp3a23-3a1 Ndufb8 Osgin1 Rdh11 Hprt1 Cyp1a2 Tuba1b Uox
Banf1 Gars1 Prph Ddc Wdr1 Acat1 Trap1 Npc2 Atp5mc1 Acsl4 Gstm1 Gsta3 Rpl32 Hibadh Hspe1 Aadac Mrps5 Fads2 Pmvk Mgmt Mrps35 Tmem205 Ugp2 Fabp7 Urah Pfdn1
Haao Gck Creg1 Sars1 Dram2 Cbs Pgam1 Pabir1 Serpind1 Mdh2 Atp5mc3 Slc22a1 Sod1 Slc66a2 Rps19 Dio1 Ran Mcee Bzw1 Hsd17b2 Acaa1b Psmb4 Cyp3a18 Crem Amfr
Echs1 Hmgn1 Psmb7 Apoa1 Mrpl9 Fcna Pc Hsd17b10 Txndc15 Ehhadh RGD1561181 Adtrp Timm10 Cops9 LOC120101643 Nr0b2 Insig2 Mrfap1 Gamt Cyp2c22 Nsun2 Sparc Pfkfb1 Ephx1 Sult1e1
Cd74 Igfbp3 Pgap6 Ppp1r3c Dgat2 Tsku Rpl12 C18h18orf32 Col4a1 Acaa2 Kmo Cmbl Reep6 Sccpdh Akr7a3 Ubqln1 Txn1 Acox2 S100a16 Mpdu1 Rarres2 Pck1 Pon1 Acads Fbxo7
Dhrs1 Sdhb Tfrc Mrpl16 Rps11 Napa Cisd1 Aldh6a1 Pxmp4 Avpr1a Me1 Cyp2a2 Gda Mst1 Tsc22d1 Psma1 Gsta2 Mtch2 Bckdhb Eif2s1 Baat Ahcy Slc34a2 Cnot8 Smad5
RT1-Da Adhfe1 Canx Mogs Lhpp Tst Retsat Tubb4b Sigmar1 Enpp3 Cideb Pah Ppa1 Adss2 Ces1c Enpp2 Ccl6 Rnase4 LOC100125365 Agxt2 Cox14 Pxmp2 Nsdhl Mgst1 Gstt3
Nfe2l2 Gbe1 Tspan31 Csad Cdh1 Comt G0s2 Pitpnb Fabp1 Pemt Fads1 Hspb8 Hadh Rps3a Etf1 Ldha Fasn Gclc Glyatl2 Perp Rpl29 Khk Pklr Tat Pnp
Msrb1 Memo1 Uqcrh Pgk1 Acta2 Dusp3 Dynlt3 Ang Dpys Mtarc1 Cth Tfam Atp5f1d Mrps23 Ciao2a Alb Tbca Vdac2 Timm8a1 Mat1a Lias Atp6v0b Selenbp1 Slc2a2 Hacl1
Atp5f1c Usp3 Gclm Selenow Tmem14c Acly St3gal6

Gene list: Lomefloxacin-2000 mg/kg in CMC-Rat-Liver-1d
